# CPC006 HCT116 6H-bay 11-7821-10.0

Organism: Homo sapiens
Source: Enrichr library LINCS L1000 Chem Pert
Set type: genes differentially expressed after treatment with a drug or compound
Resource: https://clue.io/

Up-regulated or higher (112):
- AASS (aminoadipate-semialdehyde synthase)
- ABHD2 (abhydrolase domain containing 2, acylglycerol lipase)
- ADCYAP1 (adenylate cyclase activating polypeptide 1)
- ADRA1A (adrenoceptor alpha 1A)
- AHNAK (AHNAK nucleoprotein)
- AK2 (adenylate kinase 2)
- ALDOB (aldolase, fructose-bisphosphate B)
- AP1M2 (adaptor related protein complex 1 subunit mu 2)
- APBB2 (amyloid beta precursor protein binding family B member 2)
- APEH (acylaminoacyl-peptide hydrolase)
- ARHGEF3 (Rho guanine nucleotide exchange factor 3)
- ARPC2 (actin related protein 2/3 complex subunit 2)
- ASB4 (ankyrin repeat and SOCS box containing 4)
- ASXL2 (ASXL transcriptional regulator 2)
- ATG9A (autophagy related 9A)
- ATP5MG (ATP synthase membrane subunit g)
- AZGP1P1 (AZGP1 pseudogene 1)
- B9D2 (B9 domain containing 2)
- BATF (basic leucine zipper ATF-like transcription factor)
- BBS4 (Bardet-Biedl syndrome 4)
- BCKDK (branched chain keto acid dehydrogenase kinase)
- BCL10 (BCL10 immune signaling adaptor)
- C11ORF48
- C6orf62 (chromosome 6 open reading frame 62)
- CAPZA2 (capping actin protein of muscle Z-line subunit alpha 2)
- CASP1 (caspase 1)
- CCHCR1 (coiled-coil alpha-helical rod protein 1)
- CCL25 (C-C motif chemokine ligand 25)
- CDH15 (cadherin 15)
- CDHR1 (cadherin related family member 1)
- CEBPE (CCAAT enhancer binding protein epsilon)
- CEP104 (centrosomal protein 104)
- CEP97 (centrosomal protein 97)
- CFH (complement factor H)
- CHST5 (carbohydrate sulfotransferase 5)
- CLN5 (CLN5 lysosomal BMP synthase)
- CNTN1 (contactin 1)
- CREB3L1 (cAMP responsive element binding protein 3 like 1)
- CRTAP (cartilage associated protein)
- CRTC3 (CREB regulated transcription coactivator 3)
- CRY2 (cryptochrome circadian regulator 2)
- CTRB2 (chymotrypsinogen B2)
- DDR1 (discoidin domain receptor tyrosine kinase 1)
- DEXI (Dexi homolog)
- DIAPH2-AS1 (DIAPH2 antisense RNA 1)
- DNAI2 (dynein axonemal intermediate chain 2)
- DNASE1L1 (deoxyribonuclease 1 like 1)
- DOCK6 (dedicator of cytokinesis 6)
- DPM2 (dolichyl-phosphate mannosyltransferase subunit 2, regulatory)
- DSCR4 (Down syndrome critical region 4)
- DSG2 (desmoglein 2)
- DTL (denticleless E3 ubiquitin protein ligase adapter)
- EP400 (E1A binding protein p400)
- ERLIN1 (ER lipid raft associated 1)
- ESR1 (estrogen receptor 1)
- ESYT1 (extended synaptotagmin 1)
- ETV5 (ETS variant transcription factor 5)
- GAS2 (growth arrest specific 2)
- GNG12 (G protein subunit gamma 12)
- GSDME (gasdermin E)
- GYG2 (glycogenin 2)
- HAX1 (HCLS1 associated protein X-1)
- HBB (hemoglobin subunit beta)
- HEBP1 (heme binding protein 1)
- HLF (HLF transcription factor, PAR bZIP family member)
- HLTF (helicase like transcription factor)
- HMBS (hydroxymethylbilane synthase)
- HNRNPH2 (heterogeneous nuclear ribonucleoprotein H2)
- HOXA11 (homeobox A11)
- HSPG2 (heparan sulfate proteoglycan 2)
- IL16 (interleukin 16)
- ITGA2B (integrin subunit alpha 2b)
- ITSN1 (intersectin 1)
- KCNK5 (potassium two pore domain channel subfamily K member 5)
- KCNMA1 (potassium calcium-activated channel subfamily M alpha 1)
- KIF5C (kinesin family member 5C)
- KIRREL1 (kirre like nephrin family adhesion molecule 1)
- LDB3 (LIM domain binding 3)
- LOXL1 (lysyl oxidase like 1)
- MAU2 (MAU2 sister chromatid cohesion factor)
- MBNL2 (muscleblind like splicing regulator 2)
- MOG (myelin oligodendrocyte glycoprotein)
- MYO1F (myosin IF)
- NOSIP (nitric oxide synthase interacting protein)
- NPBWR2 (neuropeptides B and W receptor 2)
- NPR2 (natriuretic peptide receptor 2)
- NR0B1 (nuclear receptor subfamily 0 group B member 1)
- NR0B2 (nuclear receptor subfamily 0 group B member 2)
- NSUN6 (NOP2/Sun RNA methyltransferase 6)
- NUFIP1 (nuclear FMR1 interacting protein 1)
- OSER1 (oxidative stress responsive serine rich 1)
- P2RY13 (purinergic receptor P2Y13)
- PKP3 (plakophilin 3)
- PRPF18 (pre-mRNA processing factor 18)
- PRY (PTPN13 like Y-linked)
- PSMC6 (proteasome 26S subunit, ATPase 6)
- PTK2B (protein tyrosine kinase 2 beta)
- RANBP3 (RAN binding protein 3)
- RBMX (RNA binding motif protein X-linked)
- RFPL2 (ret finger protein like 2)
- RFX1 (regulatory factor X1)
- RPA2 (replication protein A2)
- RRP12 (ribosomal RNA processing 12 homolog)
- SEC22B (SEC22 homolog B, vesicle trafficking protein)
- SMC1A (structural maintenance of chromosomes 1A)
- SMC3 (structural maintenance of chromosomes 3)
- ST8SIA3 (ST8 alpha-N-acetyl-neuraminide alpha-2,8-sialyltransferase 3)
- SUB1 (SUB1 regulator of transcription)
- TAFAZZIN (tafazzin, phospholipid-lysophospholipid transacylase)
- TCTA (T cell leukemia translocation altered)
- TMEM258 (transmembrane protein 258)
- ZNF132 (zinc finger protein 132)

Down-regulated or lower (46):
- GABRA6 (gamma-aminobutyric acid type A receptor subunit alpha6)
- CDK5RAP3 (CDK5 regulatory subunit associated protein 3)
- ALDH9A1 (aldehyde dehydrogenase 9 family member A1)
- ALDOA (aldolase, fructose-bisphosphate A)
- ARID3B (AT-rich interaction domain 3B)
- GTF2E2 (general transcription factor IIE subunit 2)
- TEAD3 (TEA domain transcription factor 3)
- CD7 (CD7 molecule)
- CCR1 (C-C motif chemokine receptor 1)
- IMPDH1 (inosine monophosphate dehydrogenase 1)
- MTCL1 (microtubule crosslinking factor 1)
- NPM1 (nucleophosmin 1)
- CHRNA5 (cholinergic receptor nicotinic alpha 5 subunit)
- ANKRD2 (ankyrin repeat domain 2)
- MTHFD2 (methylenetetrahydrofolate dehydrogenase (NADP+ dependent) 2, methenyltetrahydrofolate cyclohydrolase)
- TDRD3 (tudor domain containing 3)
- EYA2 (EYA transcriptional coactivator and phosphatase 2)
- AOX1 (aldehyde oxidase 1)
- CHRNG (cholinergic receptor nicotinic gamma subunit)
- GABBR2 (gamma-aminobutyric acid type B receptor subunit 2)
- COPS7B (COP9 signalosome subunit 7B)
- ATP6V1D (ATPase H+ transporting V1 subunit D)
- AARS1 (alanyl-tRNA synthetase 1)
- CCDC81 (coiled-coil domain containing 81)
- CPNE6 (copine 6)
- C10orf95 (chromosome 10 open reading frame 95)
- LSR (lipolysis stimulated lipoprotein receptor)
- TAX1BP1 (Tax1 binding protein 1)
- H4C4 (H4 clustered histone 4)
- IL6ST (interleukin 6 cytokine family signal transducer)
- ASAP3 (ArfGAP with SH3 domain, ankyrin repeat and PH domain 3)
- PTPRF (protein tyrosine phosphatase receptor type F)
- AP3S2 (adaptor related protein complex 3 subunit sigma 2)
- TMCO1 (transmembrane and coiled-coil domains 1)
- DICER1 (dicer 1, ribonuclease III)
- ANGPT2 (angiopoietin 2)
- ANO10 (anoctamin 10)
- PREPL (prolyl endopeptidase like)
- CLEC1B (C-type lectin domain family 1 member B)
- ALDH3A2 (aldehyde dehydrogenase 3 family member A2)
- COMT (catechol-O-methyltransferase)
- CD24 (CD24 molecule)
- PARM1 (prostate androgen-regulated mucin-like protein 1)
- COPS8 (COP9 signalosome subunit 8)
- EFCAB11 (EF-hand calcium binding domain 11)
- ALG12 (ALG12 alpha-1,6-mannosyltransferase)
